Gene set: MGS156 C2c12 myotube starvation or atrophy v untreated PMID 15608089
Species: Homo sapiens
Database: Enrichr library SysMyo Muscle Gene Sets
Study: PMID:15608089
Set type: genes differentially expressed in disease samples or models against controls
Resource: http://sys-myo.rhcloud.com/

Down-regulated or lower (262):
ANTXR1, CETN2, OLFM1, PDGFA, PTGIS, POSTN, BASP1, DEPTOR, TAGLN, ITGB5, NSDHL, LIMD2, COL4A1, SDC2, SPRY1, APOBEC2, HIST2H3C2, CBR3, CRIP1, MGP, CIB1, PPIC, PATJ, FLNA, MSLN,
GRK5, TES, CSRP1, SCML4, PTGR1, SCHIP1, SMC4, NHERF2, TAX1BP3, HMGCS1, TPBG, CAPG, CTLA2A, SERPINE1, NKD2, CPE, PORCN, FLNB, IDI1, BAIAP2L1, CD9, MMD, SH3BGR, TIMP3, AGO2,
NPEPPS, TIMP1, LOXL1, LXN, ACSL6, RFLNB, PRELP, WNT10ADSTN, RRAD, GM2A, MEF2C, COX7A1, TUBB4B, YWHAQ, SEMA7A, FAH, EBP, B4GALT1, HTR2B, H3C6, CAP1, PTH1R, TGM2, BID, ANXA6,
PLA1A, EFEMP2, F2R, ANLN, SFRP2, LASP1, TUSC3, CALD1, METRNL, COL1A2, FBN1, PSTPIP1, NOX4, GADD45B, CKB, PARVA, CMBL, PDLIM7, HSD11B1, MFAP5, TUBB, BACE1, AHR, LRRC26, SNRPN,
TUBA4A, FRMD8, TPM1, WLSSDC1, VAMP5, LRRN1, CNN2, PDLIM4, NID1, H3C3, PDGFCATP1A2, RAB40B, TXN1FAM20B, HSD3B7, RRM2, RASA1, AQP5, FST, GRHPR, FIG4, CCDC80, IGFBP7, IER3, IGFBP2, ETS2,
SLC20A1, PCOLCE2, 4933426M11RIK, CXCL14, FGFRL1, INHBB, TMSB4X, IDUA, TAPBP, GAMT, NBL1, CSRP2, RIN2, SH3KBP1, LRP4, ACTG2, RAB38, PRRX2, PMAIP1, PTPN12, PADI2, IGFBP4, SERPING1, SRPX2, HIST2H3C1,
BHLHE40, SEMA4D, H3C2, LTBP2, PACSIN1, NCOR2, SERPINB7, ARF4, HHATL, MGLL, OPHN1, FRRS1, FMNL3, H3C7, ANXA8, APOL9B, EGR2, TUBB6, HAS2, GDF5, ACOT7, PCOLCE, LAMB3, GCNT2, TAGLN2,
TM4SF1, SYNPO, COL5A3, MMP14, CACNG6, THBS1, WDR26, LIF, MVD, EMP3, PMEPA1, TMEM119, H3C4, TAS1R1, CDC42EP5, PRSS23, CLIC3, FHOD3, BMP4, COTL1, CCN1, D4WSU53E, SPHK1, S100A11, ODZ3,
RNASE4, FSTL1, TSPAN17, HES1, STMN2, RAB11FIP5, PSMD10, DHCR24, COL1A1, CYP51A1, TPM4, PDGFB, PDGFRB, NDRG4, P4HA2, TGFBR2, EVI5, LOX, IFFO1, PCDHB22, CCN4, GSS, TSPAN32, RNF128, AP3S1,
SH3BP4, FBLN5, MTPN, CENPT, LY6C1, MEMO1, STX6, HES6, SEMA3B, PRKG2, RFTN2, PHLDA1, TNC, ACAT2, NID2, X99384, FGF13, PLAAT3, COL5A1, RAI14, LIG1, MLLT11, D0H4S114, RAB27B, FAM105AFRMD6,
CTRB1, CD24, COL4A2, CSDC2, TMEM184A, MBD1, HIST2H3B, ADAMTS4, MSMO1, CRLF1, TSPAN8, MYL9
